# THUMPD3

Organism: Homo sapiens
Source: Harmonizome dataset CM4AI KOLF21J CRISPRi Gene Perturbation Atlas
Set type: gene perturbation
Association: gene-gene perturbation associations by differential expression of gene A following perturbation of gene B
Measurement: gene expression by RNA-seq

THUMP domain containing 3.  (NCBI Entrez Gene Database, 25917)

Increased expression (234):
ADAMTS9, RBM24, HIPK4, FABP12, TDRD9, UTS2B, EGR2, POTEI, LMOD2, GFAP, OR8H1, SYCP3, CABP4, PCDHA3, DYTN, S100A14, TMPRSS15, CXCR2, SPATA16, GAD1, FAM240A, ITGAM, CPN2, KIAA1755, PAX5,
IL23R, OR2J3, DSPP, MRPL53, PCDHGB3, UPB1, CKM, SPAG6, MRGPRX2, NCF1, AKR1C2, TMEM176B, RPEL1, CEP295NL, ETV2, ACOT12, GIMD1, OR2B11, MUC22, C2orf78, NMUR1, CRX, CELA1, EVPL, SLC22A7,
GPAT2, GNAT3, BSX, CXCL2, SSTR5, SIGLEC5, PTH2, HEATR9, DAAM2-AS1, ABCC11, TMPRSS3, FCMR, UGT2B4, ABCA9, GATA4, WDR93, FOXD4L5, COX8C, CD300LF, BGN, SERTM2, CHCT1, TERB1, MPIG6B, ANKRD40CL,
DEPP1, CCN3, PHF24, GBP3, GPR83, ARHGAP15, PTGDR2, OR2A7, HHEX, FAM153A, GPR75, COL20A1, KLRC3, NR1H4, CHRND, WNT11, PIK3CG, CCR8, CCR3, C1QTNF9, SLAMF6, MYH15, NHLRC4, ULBP1, NR1I3,
MAG, ENTHD1, GHRH, PRSS56, PIH1D2, VNN2, S100Z, NANOGNB, SLC32A1, GOLGA6D, SLC52A1, CPA5, HCRT, OR56A4, ZMYND10, ZNF474, SMYD1, MORC1, PRF1, LRCOL1, CCDC154, LRRC43, TRIM50, KCNN4, MS4A7,
SLC6A20, SLC38A8, PLCD4, KCNA7, ADCY4, ZNF831, GJC2, GOLGA8N, PRTN3, IP6K3, CNGB3, HLA-DQA1, EPHA10, C8G, TF, ZC3H12D, HTR1B, SPHKAP, EIF4E1B, DCSTAMP, KRT40, KCNK18, GLT6D1, IFITM10, SSX1,
MLC1, PATE3, APOL1, ST18, FOXP3, ITPKA, TRPM8, IL33, GALNT15, IRX4, GPD1, DBX2, TECRL, GALNT5, AMER2, H2BC11, LDHB, ZNF527, TMEM121B, CFAP43, LRRC37A3, HNRNPD, VAPA, CCN1, HMCN1,
TUBB2B, ZNF629, ADAP1, CFAP144, NGEF, FAM181B, CD70, TRIL, TIGD3, BET1, BLTP3B, UBALD1, PANK3, CAMK1G, HIPK1, IGDCC3, CPNE2, AHDC1, CDKN2A, RSPH14, NR4A1, GATB, MBNL1, CDK10, UNC93A,
GABRR1, MLIP, FMN2, FAM114A2, CCT6A, WDR54, ATP13A2, SKIL, APLP2, SHROOM2, SLC35E3, PAFAH1B2, CHMP4A, PI4K2B, TMEM232, RAMP2, ACOX3, SLC22A5, MFSD12, ADO, MTHFD1L, DMKN, HEY2, IER3IP1, LIN28A,
SUSD6, TTC32, PLEKHD1, HSPB2, CYBA, WDR3, NR5A2, KITLG, RNF13

Decreased expression (113):
PLSCR2, GREM2, ACP5, NPNT, SLC23A1, CCDC85A, SOST, ZBED6, TMEM176A, SERPINA10, ZNF471, CDH6, PDE6A, DCAF12L2, MYBPHL, PARP15, VCX, CD226, TRIM73, SOX30, IL2RB, DLX4, NUDT18, PODNL1, PAX7,
MPL, CORO6, INCA1, CLEC4A, KCNT1, SPATA22, NTRK2, CXCR5, CRYBB3, SDS, SAXO4, AQP7, ZNF703, P2RX1, GPRIN2, ASS1, NIPSNAP3B, BCO2, FUT1, FNBP1, TAGLN2, ZNF232, TYSND1, DNTTIP1, ATP6V1G2,
DIABLO, DKKL1, C6orf47, ENPP4, GLT8D1, DACH2, GPSM3, MBNL3, NRCAM, TRIP11, EPHB4, UBAC2, OXTR, VWC2, GBA1, TRIM72, RBCK1, SEMA4B, KNL1, PDE1C, MIA2, HSF2, ZNF251, UNKL, MSH2,
PLA2G10, ACD, AGAP4, NEBL, DDX56, KIAA0825, SLU7, YIF1B, ERC2, NAP1L3, CDCP1, H3C13, CNTN3, CTU2, ST8SIA5, NLN, MBD5, PHOSPHO2, MAP2, INPP5D, PCM1, ALDH16A1, DUSP3, IGF2BP1, EPN2,
FGD6, IFT88, GPBP1, GPHRA, NSA2, MYOZ3, RBM7, NAA38, ARID2, SPATA21, BRD4, CITED2, ZNF836
